Organism: Homo sapiens
Source: Harmonizome dataset LINCS L1000 CMAP Signatures of Differentially Expressed Genes for Small Molecules
Set type: small molecule perturbation
Association: gene-small molecule associations by differential expression of gene following small molecule perturbation
Measurement: gene expression by L1000 assay

Increased expression (95):
KRT19 CNPY2 PIP4K2B KRT7 MECOM SERPINE1 LETMD1 CLIC5 TPP1 CRIP1 TPCN1 HMGA2 RSRP1 RND3 OSBPL1A POLD4 ALDH1A1 LXN IRF6 TFF1 LEPR CST1 CCN1 BHLHE41 CDKN1B
P4HTM RARRES1 CCN2 DSP PGAP3 FN1 BASP1 ADAM28 SLC27A2 ALCAM RBKS EFNA1 SLC25A6 ERGIC3 CCND1 SORBS2 EIF4B EFEMP1 NR4A2 FOLR1 MACROH2A1 GRB7 AKR1A1 IGBP1 SAT1
PDK4 TM4SF1 LASP1 PLCB4 KRT18 TIMP3 PBXIP1 CDK5RAP3 MAP7 TXNIP SNHG32 AGR2 SMAD3 LPAR6 MAFF GSN TSPAN13 F2RL1 TSPAN1 ADGRG6 DUSP4 NOP53 DALRD3 KCNN4 NET1
FXR1 CRIM1 ST6GALNAC2 S100P THBS1 IRS2 RPS11 ITGA6 GSDMB ATP5MC2 1060P11.3 PAN2 GADD45B ATP9A IGFBP7 PROM1 TGFBR2 RPL31 PRSS23 LAMC2

Decreased expression (57):
BNIP3, CA12, CDC25A, CDC6, CDC7, CEBPG, CORO1A, DBF4, DBI, DDIT4, ELOVL6, EMP2, FADS1, FAM162A, FEN1, FGFR4, GARS1, GFOD1, GPI, GSTM3, GYG1, HAL, HILPDA, HK2, HSPA14,
IMPA2, INSIG1, LTB, LTF, MAPKAPK3, MICAL2, MLLT11, NAMPT, NOTCH2, PAK1IP1, PI3, PIK3R3, PLOD2, POLE2, POLE3, PPP1R3C, PRKCA, PSPH, RAD51C, REEP1, RRM2, S100A7, SCD, SESN1, TFAP2B,
TFDP1, TFRC, TMEM158, TMEM45A, TPSAB1, TPSB2, UCHL3

Gene list: BRD-A45498368_WYE-125132_PC3_24_h_0.04_um
